Organism: Mus musculus
Source: Enrichr library TF Perturbations Followed by Expression
Set type: genes differentially expressed after knockdown, knockout, mutation or overexpression of the named gene
Resource: http://www.ncbi.nlm.nih.gov/geo/

Up-regulated or higher (317):
Pigq, Mrpl44, Cstf2t, Rnf111, Ireb2, Cct6a, Scamp2, Cmtm7, Gyg1, Chdh, B4galt6, Spin1, Cd34, Sh3bp5l, Frmd4a, Hhex, Msl3, Mlec, Dnajc15, Mlkl, Mat2a, Senp3, Ankrd28, Casp7, Macroh2a2,
Mettl6, Mgat5, Ssr1, Prtn3, Tmed9, Pkm, Bud31, Tmem170b, Chsy1, Serpine2, Slc22a3, Abhd17b, Myl6, Taf5, Lbr, Tial1, Dnajc13, Nxt1, Rab31, Lrrc40, Ppib, Kctd20, SGO2, Tm9sf3, Stap1,
Sem1, Macroh2a1, Elane, Fxyd5, Tceanc, Agps, Tram1, Morc3, Vps26a, Ncam1, Rab21, Hsd11b1, Mcfd2, Mdh1, Lmo2, Tmbim6, Rab32, Ufsp2, Tnfaip8, Nudt3, Gfi1, Gng10, Pik3r1, Foxo3, Atp5mk,
Nlrc5, Dnajc3, Pgam1, Lpgat1, Chordc1, Fli1, Upf3b, Tnks2, Extl2, Pgk1, Rwdd4a, Pip4p2, Fam107b, Atp6v0e, S100a11, Cycs, Utrn, Mob3a, Dcaf13, Rsbn1, Slc35e3, Sdf2l1, Psmb9, Rnf141, Stmn1,
Tmx4, Casp8ap2, Rpl17, Ptrh2, Cept1, Ugdh, Cers6, Coro2a, Eif1ad, Tfec, Cep97, Pdia3, Gpd2, Tm6sf1, F13a1, Serp1, Arfip1, Snhg5, Trappc8, Slc38a1, Rsrp1, Myb, Tdg, Slc36a4, Nnt,
Vdac2, Cd47, Hax1, Tent5a, Tmem18, Idh1, Cebpa, Ifitm3, Cd48, Akap11, Sgms2, Slc25a14, Etfb, Rpn1, Armcx3, Rbmxl1, Anxa3, Poglut2, Isca2, Osbpl8, Tyms, B4galt7, Gabpb1, Dbi, Cbfb,
Rasa2, Apaf1, Gpr171, Rfx7, Manea, Get1, Zfc3h1, Klhl9, Atp11b, Siral2, Mdc1, Spcs2, Nkg7, Ect2, Mpo, Cdk6, Ptgr1, Atp6ap2, Abracl, S100a8, Lnx2, Calm1, Sec61g, Tasor, Set,
Hp, Cst7, Hps3, Snhg4, Fbxl14, Tuba4a, Far2, Sh3bgrl3, Trim25, Tfdp1, Tbc1d2b, St8sia4, Sec16a, Rps27l, Tmed7, Zc3hav1l, Ufc1, Tspan31, Hnrnpa2b1, Slc28a2, Mapkapk3, Spcs3, Slc30a5, Zbed4, Actr3,
Fkbp1a, Med21, Fam111a, Slc71a2, Tmem165, Zbtb18, Kdelr2, Prom1, Ppip5k2, Rpl11, Far1, Asah1, Tmsb4x, Rgs18, Dstn, Cpne3, Ostc, Actr2, Elmod2, B4galt1, Gapdh, Snord47, Cpne1, Krtcap2, Cdk1,
Lyn, Chst13, P4hb, Ckap4, Rbms1, Rbbp5, B2m, Ogfrl1, Csgalnact2, Slpi, Ccnb1ip1, Uqcc5, Thbd, Luc7l3, Dtx3l, Rfx5, Tcf20, Dcaf12, Ostm1, Casp1, Glo1, Tipin, Sla, Fstl3, Arhgdib,
Lratd2, Ctsg, Anxa1, Zbtb14, Capza1, Atp5f1e, Atad5, Lgals1, Derl2, Cetn3, Igsf6, Mrpl24, Tma7, Lcp1, Elp2, Dpy30, E2f3, Snrpd1, Hsp90b1, Psme1, Ak4, Dkc1, Dhcr7, Hk2, Cry1,
Manf, Eeig2, Elovl5, Vbp1, Psme2, Ppm1h, Eif1, Nme2, Sptssa, Ms4a3, Coro1a, Rsl24d1, S100a9, Map3k5, Cited2, Dctn5, Spcs1, Myl12b, Canx, Rab8b, Med7, Cst3, Psat1, Cxcr4, Parl,
Gsr, Pet100, Pkp4, Ap3s1, Myc, Pcna, Xist, Dio2, Snhg6, Dtymk, Vasp, Atp8b4, Nin, Cox15, Arhgap11a, Trim21, Ankrd46

Down-regulated or lower (195):
Acss1, Adrb2, Adrm1, Ahsp, Alad, Aldh1a1, Ankrd13a, Aqp1, Asns, Atf3, Atp5f1d, Bag1, Bcl10, Blvrb, Btg1, C1qtnf12, Ccl3, Ccnl1, Cct7, Cd24a, Cd69, Cd81, Cdkn1b, Chchd10, Cks2,
Clk1, Cnih1, Cnppd1, Coq8a, Cpsf4, Csrnp1, Cxcl2, Cyth3, Ddit4, Ddx3x, Dek, Dhx9, Dnajb1, Dnajb9, Dusp1, Dusp5, Dusp6, Dvl1, Eef1b2, Egr1, Egr2, Eif1, Eif5a, Elob, Ermap,
Ero1a, F2r, Fau, Fos, Fosb, Foxo4, Fth1, Furin, Gadd45a, Gas5, Gata1, Gata2, Gdpd3, Glul, Gnl2, Golm1, Gpx1, Gstm5, Gstp1, H1f2, H2az1, H2bc4, H3f3b, Hdgf, Hmgb3,
Hmgn1, Hnrnpa1, Hsp90aa1, Hspa1b, Hspa8, Hspd1, Hsph1, Ier3, Ifrd1, Impdh2, Insig1, Irf1, Isca1, Josd1, Jun, Jund, Kdm6b, Klf1, Klf10, Klf6, Lrrc47, Lrrc8a, Lyrm4, Mafk, Malat1,
Marcksl1, Mcl1, Midn, Mknk2, Mrpl11, Mrpl52, Mrps30, MT2A, Mthfd1, Nfia, Nfkbia, Nfkbiz, Nop53, Nr1i3, NR1I4, Oaz1, Paqr9, Pawr, Pde4b, Pim1, Pim3, Pkig, Pklr, Pmaip1, Pnrc1,
Polr2k, Ppp2ca, Prdx2, Prpf19, Psmb6, Rabgef1, Rbm39, Rgs1, Rgs10, Rgs2, Rhob, Rmdn3, Zfp36, Rpl10, Rpl13, Rpl15, Rpl18, Rpl18a, Rpl19, Rpl23, Rpl26, Rpl34, Rpl36, Rpl38, Rpl39,
Rpl7, Rpl8, Rplp2, Rps14, Rps2, Rps26, Rps28, Sat1, Selenop, Selenow, Sfpq, Sfxn3, Sgk1, Skil, Slc14a1, Slc3a2, Smad7, Smg7, Smim1, Smim3, Snhg1, Snhg12, Snrpe, Socs3, Srsf7,
St3gal5, Tal1, Tent5c, Thbs1, Tmem14c, Tnfaip2, Tnfaip3, Tsc22d1, Tsc22d2, Tspan13, Tspan33, Ubald2, Ubc, Uba52, Upf1, Urod, Ybx3, Zfand5, Zfp36l1, Zfp36l2

Gene list: FOXO1 KD MOUSE GSE6623 CREEDSID GENE 505
Study: GSE6623
